# Enriched Retinal Ganglion Embryonic GSE84639 1

Organism: Homo sapiens
Source: Enrichr library RNAseq Automatic GEO Signatures Human
Set type: genes differentially expressed between conditions of a GEO RNA-seq study

Up-regulated or higher (250):
A2ML1, AASS, ABRACL, ACOXL, ACTN3, ADAMTS19, ADGRG5, ADRA2B, AKAP1, ANKRD18CP, AP1M2, ARFGEF3, ARHGAP27, ARHGAP4, ARHGAP45, ARHGEF19, ARID3B, B3GNT2, B3GNT7, BICDL2, C13orf42, C1orf210, C1QL2, CALB1, CAMKV,
CARMIL2, CATSPER4, CBLC, CBS, CCDC172, CCNB1IP1, CCNE1, CD52, CDC25A, CDCA7, CDCA7L, CDH1, CDS1, CDT1, CDX4, CEBPZ, CHST4, CKMT1A, CKMT1B, CLDN6, CLDN7, CNKSR1, CNMD, COBL, CR2,
CRIP3, CRIPTO, CRIPTO3, CRYBG2, CRYGEP, CYP2S1, DGKK, DNMT3B, DPEP3, DPPA4, EEF1E1, EMBP1, EPCAM, EPHA1, EPHX3, EPS8L1, ERBB3, ESRP1, F11R, FABP6, FASN, FGD5, FGFR4, FHDC1, FLT4,
FOXA3, FOXH1, FUT1, GABRP, GARIN1B, GLT6D1, GNA15, GPR160, GRB14, GRHL2, GRTP1, HERC5, HHLA1, HK2, HLA-DPA3, HLA-DPB2, HMCN2, ICA1, IGF2BP1, IMPA2, ITGA6, ITLN2, ITPR3, JADE1, JARID2,
JMJD1C, JPH1, KBTBD8, KCNK5, KDF1, KDM6A, KLKB1, KLRG2, KNOP1, KRTCAP3, L1TD1, LARGE2, LCK, LIN28A, LIN28B, LOC102724560, LPCAT1, LRPPRC, LRRK1, LYAR, MACC1, MAP7, MARVELD2, MARVELD3, MAT1A,
MATK, MCM3, MEDAG, MGST1, MID1IP1, MMP25, MREG, MSH2, MSH6, MTF2, MUC3A, MYLIP, N4BP3, NANOG, NANOGP2, NANOGP8, NDUFAF7, NLN, NLRP2, NQO2, NR6A1, NRROS, OCLN, ORC1, ORM1,
OVOL1, OVOL2, PATJ, PDCD1, PDE3B, PHC1, PHC1P1, PIM2, PLA2G3, PLPP2, PMPCAP1, PNPLA5, POLR3G, POU5F1, PPAT, PPM1B, PRSS8, RAB19, RAB25, RBBP8NL, RBPMS2, RGL3, RNF125, RNF44, RP11-277E18.2,
RP11-526D8.7, RP11-640N20.6, RP5-1155K23.4, RPL7P20, RUFY4, RYR1, SACK1F, SALL1, SALL4, SCGB3A2, SCNN1A, SEC14L5, SELENOV, SEPHS1, SHISAL2B, SINHCAF, SLC22A31, SLC24A2, SLC29A1, SLC2A3, SLC52A3, SLC7A3, SNRPN, SORD, SORL1,
SP8, SYK, SYNE4, TACR3, TAF4B, TCF15, TDRP, TERF1, TERT, TESMIN, TFAM, THEMIS2, TMEM52, TMPRSS2, TNFRSF11A, TNNT1, TRIM71, TRIML2, TSGA10IP, TSSC2, TTLL6, TUBA4A, TUBBP5, TXLNG, UGP2,
UGT8, USHBP1, USP44, VAMP8, VENTX, VIPR1, VRTN, VSIG10, VWDE, WDR12, WIPF3, ZBTB3, ZFP42, ZNF101, ZNF121, ZNF165, ZNF525, ZNF589, ZNF649, ZNF724, ZNF788P, ZNF813, ZNF850, ZNF90, ZSCAN10

Down-regulated or lower (250):
TENT5A, DPF3, HIVEP3, ACKR3, DRGX, COL3A1, CFI, ZCCHC24, PDZRN4, TSC22D1, SULF2, PDE4DIP, PTPRM, CSDC2, ZFHX4, NRSN2, WLS, RUSC2, RAI1, ASPN, TNC, MAB21L1, ANGPTL1, EPHB2, REV3L,
CD47, GAS1, SMARCA2, BAHCC1, SEPTIN6, CPE, SLC8A1, TENM4, COMMD3, SCN3B, FLRT3, MN1, CEP170, VAX2, MLLT6, SYNE1, TMX4, ARMCX3, RAB30, SMARCD3, LRRC4C, COL6A1, CDH2, LRP2, ATP6AP1,
SMAD9, TGFB3, MAPK11, NBPF9, SERINC1, LEF1, EFNB2, B2M, CDK6, MAGED1, GSTM3, SOCS3, VIM, MAB21L2, IGFBP5, HGSNAT, GLRB, PPP1R18, TERF2IP, LAMA4, FOXC1, PLD3, ADAM9, NRG1, DUSP10,
MRAS, TTC3, CCDC92, ME3, DKK3, CAMK2D, PAM, PCDHGB4, RHOBTB3, TSHZ1, MEGF9, MINAR1, ZNF503, EPS8, ITGA8, WI2-1896O14.1, TNRC18, JAM3, PSD3, FAM89B, COL14A1, AK1, AFF3, RTL8C, HOXB3,
EFNB1, MAP1A, PROS1, HOXB2, PCDHGB6, PCDHGC3, TTC28, OSR1, BMPR2, PKNOX2, SPOCK1, LNPEP, OLFML1, OSBPL5, CPXM1, MRC2, HOXB4, CRIP2, LYST, PCDH9, LNPK, PCDHGA10, TBC1D9, CBX4, CNTN5,
EPHA3, ARL6IP5, CDH13, DOC2B, SORCS2, BBOF1, LDLRAD4, FAM13C, COL6A3, BOC, LSAMP, DAPL1, TCEA3, HOXD8, ZFHX3, PRDM16, SST, FAM89A, FIBIN, BPNT2, PLAGL1, CRTC3, MSX1, RIN2, COL11A1,
HOXA1, C5orf24, LIX1L, ZNF703, SOX6, SCARB2, CD44, CHD3, BMI1, GUCY1A1, TP53INP2, RDH10, CD99, DCDC1, WNT5A, MSX2, APPBP2, RELN, HOXB5, MEIS1, ENC1, S1PR3, BHLHE22, IGF2, C6,
RIMBP2, AFAP1, FAT4, COL1A2, ARHGAP20, TFEC, HOOK3, NAV3, ZNF467, EDNRA, NFIB, CLDN1, TET2, ZEB2, ARID5B, MAGED2, IL6ST, IFNAR1, COL6A2, TTLL7, CHMP3, TOM1L2, HOXA3, DOK6, PAX6,
SMPD1, B3GLCT, TIMP2, ALK, CD99L2, FLNC, APBA1, YAF2, CHST3, HHAT, TENM3, TBX3, PRKCE, EPHB3, DOCK10, HCFC2, SGCB, OGN, PHC2, NRP1, C6orf89, NBPF8, CTBP2P8, HRH1, MARCKS,
VASH1, RP9P, LYPD1, ARHGAP29, PI15, SYNM, CYP1B1, AGPAT3, NEDD9, NFIX, SLIT3, JUN, TRH, ZNF582, FBLN5, ADAMTS18, IQCJ-SCHIP1, TRIO, KCTD16, KIFAP3, DAZAP2, CHRD, ITFG1, DCHS1, CADM1

Study: GSE84639
